Gene list: LJP007 HA1E 24H-NVP-BGT226-0.12
Species: Homo sapiens
Database: Enrichr library LINCS L1000 Chem Pert
Set type: genes differentially expressed after treatment with a drug or compound
Resource: https://clue.io/

Up-regulated or higher (65):
ABCA1, ABHD4, AMDHD2, ASPN, ATP9A, C2CD5, CDC50B, CDKN1C, CEACAM6, CHGA, CLC, CTSA, CTSK, DDIT3, EMP1, FBLN1, FOXG1, FOXN3, FXR1, FZD5, GADD45B, GALC, GAS1, GDF15, GPNMB,
GRIA2, GULP1, HEBP1, HMGA1, HOXA5, HPGD, IRS2, ITPK1, LETMD1, MAP7, MCUR1, MEG3, MMP11, MTA1, MTCL1, MTSS1, MTUS1, NEAT1, NOP53, PAN2, PIGB, PIK3IP1, PLA2G4C, PLPP2, PLSCR4,
PNKP, POSTN, RABGAP1L, RPS6KA5, S100P, SCPEP1, SFRP4, SH3YL1, SLC35D2, SPRY2, SPSB3, SQSTM1, STX1A, SWAP70, SYNE2

Down-regulated or lower (114):
PDZK1, ARF4, AQP9, GALNT6, LPCAT1, P4HA1, ALCAM, HMGCS1, PRKAG2, PDZK1IP1, SPOCK2, CCDC92, FKBP14, SMCO4, CCL20, PKM, ENO1, AQP3, RBP1, SUB1, PCP4, TNC, ARPC2, TMED9, TMED2,
XBP1, CXCL8, DEGS1, CA2, SLC39A8, P4HB, IGL, ASS1, GMPR, GTF2A2, SC5D, BNIP3, TRAM1, WNT5A, IGFBP3, CCL2, SQLE, PRDX2, IGKC, LYZ, SEC24D, TACSTD2, PGK1, TUBB2A, PGAM1,
TNS1, PGM1, FKBP11, KRT14, PLOD2, SLC16A3, ID3, EGLN3, BAG3, IGFBP5, ALDOC, LOXL1, NRN1, TMEM45A, SDC2, MLLT11, ME1, C3, TPM4, GOLT1B, LOC100505650, PHGDH, TFPI2, LEF1, DERL1,
MAGED1, PPP1R3C, MLEC, DHCR24, SLC4A4, ADGRL2, NFKBIA, RHOB, IGFBP2, PI3, SCD, P4HA2, MSMO1, EMP2, KLK11, GCLM, PPIC, CA12, FCER1A, CKAP4, CTSC, PRDX4, SLC16A1, COXFA4L2, TFF3,
GSTM3, TSPAN13, ARHGDIB, CADM1, HILPDA, AK4, TUBA4A, CYP51A1, KDELR2, OPN3, TMEM100, SSR1, IGHM, CD47
